Gene set: bumetanide-2409
Species: Homo sapiens
Database: Harmonizome dataset CMAP Signatures of Differentially Expressed Genes for Small Molecules
Set type: small molecule perturbation
Association: gene-small molecule associations by differential expression of gene following small molecule perturbation
Measurement: gene expression by microarray

Increased expression (99):
- INPP5K (inositol polyphosphate-5-phosphatase K)
- C11orf16 (chromosome 11 open reading frame 16)
- NOLC1 (nucleolar and coiled-body phosphoprotein 1)
- TGFBR3 (transforming growth factor beta receptor 3)
- ARL3 (ARF like GTPase 3)
- RAMP1 (receptor activity modifying protein 1)
- PRX (periaxin)
- CUL4B (cullin 4B)
- SYK (spleen associated tyrosine kinase)
- GJA8 (gap junction protein alpha 8)
- TUBB1 (tubulin beta 1 class VI)
- MTSS2 (MTSS I-BAR domain containing 2)
- PTGER3 (prostaglandin E receptor 3)
- GULP1 (GULP PTB domain containing engulfment adaptor 1)
- BBS9 (Bardet-Biedl syndrome 9)
- BTN3A1 (butyrophilin subfamily 3 member A1)
- SIPA1L3 (signal induced proliferation associated 1 like 3)
- TMOD1 (tropomodulin 1)
- AGFG2 (ArfGAP with FG repeats 2)
- ASGR2 (asialoglycoprotein receptor 2)
- ALOX5 (arachidonate 5-lipoxygenase)
- FGF16 (fibroblast growth factor 16)
- ANK3 (ankyrin 3)
- FBXO40 (F-box protein 40)
- INO80B (INO80 complex subunit B)
- RRBP1 (ribosome binding protein 1)
- FCGR2C (Fc gamma receptor IIc (gene/pseudogene))
- MYL10 (myosin light chain 10)
- DGKG (diacylglycerol kinase gamma)
- GRIK2 (glutamate ionotropic receptor kainate type subunit 2)
- MACF1 (microtubule actin crosslinking factor 1)
- ASAP3 (ArfGAP with SH3 domain, ankyrin repeat and PH domain 3)
- LRRC37BP1 (leucine rich repeat containing 37B pseudogene 1)
- SKP2 (S-phase kinase associated protein 2)
- FOXG1 (forkhead box G1)
- RRN3P1 (RRN3 pseudogene 1)
- DESI2 (desumoylating isopeptidase 2)
- ROCK2 (Rho associated coiled-coil containing protein kinase 2)
- PINK1 (PTEN induced kinase 1)
- WIPI1 (WD repeat domain, phosphoinositide interacting 1)
- IGFBP3 (insulin like growth factor binding protein 3)
- BTD (biotinidase)
- PPP1R15A (protein phosphatase 1 regulatory subunit 15A)
- PSMB1 (proteasome 20S subunit beta 1)
- SS18 (SS18 subunit of BAF chromatin remodeling complex)
- MTAP (methylthioadenosine phosphorylase)
- KCTD17 (potassium channel tetramerization domain containing 17)
- VGF (VGF nerve growth factor inducible)
- DSCAM (DS cell adhesion molecule)
- IHH (Indian hedgehog signaling molecule)
- TGFB1 (transforming growth factor beta 1)
- ZDHHC24 (zDHHC palmitoyltransferase 24)
- ZER1 (zyg-11 related cell cycle regulator)
- NINJ2 (ninjurin 2)
- ATXN2L (ataxin 2 like)
- FOXO4 (forkhead box O4)
- STAT2 (signal transducer and activator of transcription 2)
- DOCK10 (dedicator of cytokinesis 10)
- CD300C (CD300c molecule)
- KIF17 (kinesin family member 17)
- BCL2 (BCL2 apoptosis regulator)
- SIGLEC5 (sialic acid binding Ig like lectin 5)
- HOMER3 (homer scaffold protein 3)
- ROBO4 (roundabout guidance receptor 4)
- APP (amyloid beta precursor protein)
- FGF21 (fibroblast growth factor 21)
- SPAG8 (sperm associated antigen 8)
- BMP1 (bone morphogenetic protein 1)
- POLDIP3 (DNA polymerase delta interacting protein 3)
- IQCC (IQ motif containing C)
- DGCR5 (DiGeorge syndrome critical region gene 5)
- CCR5 (C-C motif chemokine receptor 5)
- KLF3 (KLF transcription factor 3)
- SLC15A3 (solute carrier family 15 member 3)
- IFT27 (intraflagellar transport 27)
- PPP1R7 (protein phosphatase 1 regulatory subunit 7)
- TNS1 (tensin 1)
- KCNMB3 (potassium calcium-activated channel subfamily M regulatory beta subunit 3)
- TNK1 (tyrosine kinase non receptor 1)
- SNAPC5 (small nuclear RNA activating complex polypeptide 5)
- SLC10A1 (solute carrier family 10 member 1)
- PDLIM3 (PDZ and LIM domain 3)
- KMT2A (lysine methyltransferase 2A)
- AQP9 (aquaporin 9)
- ZFP36L1 (ZFP36 like 1 zinc finger CCCH-type)
- PGAP3 (post-GPI attachment to proteins phospholipase 3)
- PAX8 (paired box 8)
- CPA2 (carboxypeptidase A2)
- CREM (cAMP responsive element modulator)
- SAPCD1 (suppressor APC domain containing 1)
- PDLIM5 (PDZ and LIM domain 5)
- RBPMS (RNA binding protein, mRNA processing factor)
- CRKL (CRK like proto-oncogene, adaptor protein)
- PIN4 (peptidylprolyl cis/trans isomerase, NIMA-interacting 4)
- HCRTR2 (hypocretin receptor 2)
- KRT81 (keratin 81)
- CDKL1 (cyclin dependent kinase like 1)
- GPR3 (G protein-coupled receptor 3)
- B4GALT4 (beta-1,4-galactosyltransferase 4)

Decreased expression (96):
ABTB2 ACP6 AHDC1 ARAP3 ASB7 BAHCC1 BAX BHLHE41 C1QTNF3 CA11 CAMKMT CAPN15 CAPN5 CCDC71 CCDC85C CDH10 CDK20 CIDEC CKB COLEC10 CRISPLD2 DNAJA4 DNAL4 DYM EMILIN2
F5 FBXO46 FGGY FGL1 GDI1 GNB1L GNL1 GPRIN2 GRIP2 GSTZ1 H1-2 H2AC6 HDHD3 HIRA IMPDH1 KIFC1 KLF1 KLK15 KLK5 KPTN LAIR2 LIN7B LRRK1 LTBP2 MBNL3
MICA MILR1 MINAR1 MLPH MTHFSD MYO5C NPDC1 ODAD2 PCDH12 PFKFB3 PIK3R5 PIP5K1A PLCB3 POMZP3 PREX2 PRKAB2 RAB3A RELB RFNG RFXAP RNF122 S100A12 SGMS1 SIL1 SLC66A1
SMA4 SPINT1 SSTR5 STAG3 STUM SULT1B1 SYNJ2BP TEC TMC7 TMEM209 TMEM242 TRAIP TUBA4B UCN USP27X VANGL1 VEGFB WASF3 ZNF354A ZNF493 ZNF862
